Organism: Homo sapiens
Source: Enrichr library LINCS L1000 Chem Pert
Set type: genes differentially expressed after treatment with a drug or compound
Resource: https://clue.io/

Up-regulated or higher (52):
CYB5B, CRISP3, NAXD, DLGAP1, RPL39L, SCAND1, CLPX, CFAP45, CDS2, RAB27A, CHCHD7, CORO1A, CLTA, ASGR2, GAR1, CACYBP, EP400, APOD, ATXN7L1, ASH1L, CR2, CD6, ARHGAP28, ASMT, GNB5,
ADGRE5, ETS2, NOTCH1, BAX, SMNDC1, CRK, AKR1C1, DLK2, CPNE1, ABL1, CDHR1, MSH6, AKAP13, GHR, CIZ1, ATP6V0C, CDC25B, BRCA2, GMNN, CBFA2T2, APOC4, IDH2, NPRL2, ADSL, CA12,
CHRDL1, PCNX4

Down-regulated or lower (26):
ACTL6B, CACNB2, CALU, FCGR2C, HSPG2, IFNGR1, IL27RA, JAK1, MAPRE3, MTERF4, NFIB, NOX4, NPHS1, NPR2, NPY, NR4A1, PLIN3, PPP2R5D, RASA1, RB1, RENBP, SPICE1, STAMBP, TBC1D1, TM4SF1,
WASHC3

Gene list: CPC012 VCAP 24H-BRD-K32485462-10.0
